# pargyline-2102

Organism: Homo sapiens
Source: Harmonizome dataset CMAP Signatures of Differentially Expressed Genes for Small Molecules
Set type: small molecule perturbation
Association: gene-small molecule associations by differential expression of gene following small molecule perturbation
Measurement: gene expression by microarray

Increased expression (99):
- RAD51B (RAD51 paralog B)
- MAPK8IP3 (mitogen-activated protein kinase 8 interacting protein 3)
- TIAM1 (TIAM Rac1 associated GEF 1)
- BMP1 (bone morphogenetic protein 1)
- SHISAL1 (shisa like 1)
- BTG3 (BTG anti-proliferation factor 3)
- PPP1R7 (protein phosphatase 1 regulatory subunit 7)
- ZMYM5 (zinc finger MYM-type containing 5)
- ZNF506 (zinc finger protein 506)
- GAL3ST4 (galactose-3-O-sulfotransferase 4)
- MINK1 (misshapen like kinase 1)
- KCNA3 (potassium voltage-gated channel subfamily A member 3)
- SLC7A8 (solute carrier family 7 member 8)
- DOC2A (double C2 domain alpha)
- TBX6 (T-box transcription factor 6)
- RBFOX1 (RNA binding fox-1 homolog 1)
- SULT1A2 (sulfotransferase family 1A member 2)
- LARGE1 (LARGE xylosyl- and glucuronyltransferase 1)
- NOP14-AS1 (NOP14 antisense RNA 1)
- MAP1A (microtubule associated protein 1A)
- SLC5A5 (solute carrier family 5 member 5)
- BFSP1 (beaded filament structural protein 1)
- HNF1B (HNF1 homeobox B)
- SIDT2 (SID1 transmembrane family member 2)
- ARHGAP22 (Rho GTPase activating protein 22)
- SOX13 (SRY-box transcription factor 13)
- PATJ (PATJ crumbs cell polarity complex component)
- GMEB1 (glucocorticoid modulatory element binding protein 1)
- OLIG2 (oligodendrocyte transcription factor 2)
- DGCR11 (DiGeorge syndrome critical region gene 11)
- HOXA4 (homeobox A4)
- SMAD5 (SMAD family member 5)
- MCC (MCC regulator of Wnt signaling pathway)
- PHTF2 (putative homeodomain transcription factor 2)
- IFNA17 (interferon alpha 17)
- ESRRG (estrogen related receptor gamma)
- USP7 (ubiquitin specific peptidase 7)
- RGS4 (regulator of G protein signaling 4)
- CD24 (CD24 molecule)
- STS (steroid sulfatase)
- TNFAIP3 (TNF alpha induced protein 3)
- WDFY3 (WD repeat and FYVE domain containing 3)
- ACTR8 (actin related protein 8)
- P2RY6 (pyrimidinergic receptor P2Y6)
- NOL10 (nucleolar protein 10)
- EXOC6B (exocyst complex component 6B)
- ARHGEF4 (Rho guanine nucleotide exchange factor 4)
- SOX12 (SRY-box transcription factor 12)
- DUOX2 (dual oxidase 2)
- ENOX2 (ecto-NOX disulfide-thiol exchanger 2)
- SWAP70 (switching B cell complex subunit SWAP70)
- FNDC4 (fibronectin type III domain containing 4)
- OR2F1 (olfactory receptor family 2 subfamily F member 1)
- TAB1 (TGF-beta activated kinase 1 (MAP3K7) binding protein 1)
- EFHC2 (EF-hand domain containing 2)
- PWAR5 (Prader Willi/Angelman region RNA 5)
- ZNF484 (zinc finger protein 484)
- COL10A1 (collagen type X alpha 1 chain)
- HRK (harakiri, BCL2 interacting protein)
- HOXB5 (homeobox B5)
- ALK (ALK receptor tyrosine kinase)
- TDRD3 (tudor domain containing 3)
- PAFAH2 (platelet activating factor acetylhydrolase 2)
- ADTRP (androgen dependent TFPI regulating protein)
- HIF3A (hypoxia inducible factor 3 subunit alpha)
- TM4SF1 (transmembrane 4 L six family member 1)
- PTPRH (protein tyrosine phosphatase receptor type H)
- REST (RE1 silencing transcription factor)
- RBL2 (RB transcriptional corepressor like 2)
- C1QL1 (complement C1q like 1)
- NHERF2 (NHERF family PDZ scaffold protein 2)
- VWA8 (von Willebrand factor A domain containing 8)
- GK (glycerol kinase)
- IL22 (interleukin 22)
- CEP164 (centrosomal protein 164)
- NUP160 (nucleoporin 160)
- FKBP8 (FKBP prolyl isomerase 8)
- STX7 (syntaxin 7)
- TRPC1 (transient receptor potential cation channel subfamily C member 1)
- UCP1 (uncoupling protein 1)
- QKI (QKI, KH domain containing RNA binding)
- APLP2 (amyloid beta precursor like protein 2)
- UNC93A (unc-93 homolog A)
- EPOR (erythropoietin receptor)
- H3C8 (H3 clustered histone 8)
- IFI6 (interferon alpha inducible protein 6)
- KIRREL1 (kirre like nephrin family adhesion molecule 1)
- GRM1 (glutamate metabotropic receptor 1)
- SP100 (SP100 nuclear body protein)
- PAX9 (paired box 9)
- WIPI2 (WD repeat domain, phosphoinositide interacting 2)
- PIM2 (Pim-2 proto-oncogene, serine/threonine kinase)
- SFTPB (surfactant protein B)
- PIK3IP1 (phosphoinositide-3-kinase interacting protein 1)
- TTBK2 (tau tubulin kinase 2)
- CTNND2 (catenin delta 2)
- EVI5 (ecotropic viral integration site 5)
- CYP1A1 (cytochrome P450 family 1 subfamily A member 1)
- RASSF8 (Ras association domain family member 8)

Decreased expression (97):
ADAM15, ALDH2, ANGPTL4, ARHGEF16, ASPSCR1, BBOF1, BCAS3, BCL9, BICD1, CAPN15, CAPN5, CBR4, CDK3, CEP131, CFD, CLDN15, CLIC3, CLIP4, COBL, CRABP2, CUL9, CUTC, CWF19L1, DCAF10, DMTN,
DRC9, EXOC3, FA2H, FBXL15, FLCN, GCNT2, GID4, H3C2, HIRA, IFI35, IRAK4, KIAA0753, KLHL36, LIN7B, LRRC14, MCTP2, METTL25B, MFSD11, MPP3, MXRA8, MYO19, NISCH, NPR3, PACSIN3, PCYT2,
PEX26, PIBF1, PID1, PLCG2, PLD3, PLEKHF1, PPBP, PPP2R3B, PRAME, RAB17, RAB20, RAB3A, RANBP17, RGP1, RUSC2, SCEL, SH3BGR, SLC35H1, SNHG20, SPAG4, SREBF1, STAG3L4, TBC1D17, TCN1, TH,
THG1L, TKFC, TMCC2, TMEM120B, TMUB2, TRMT1L, TRMU, TUBA3C, UBIAD1, WNT10B, WRAP73, XYLT2, ZBTB25, ZFP36, ZNF107, ZNF189, ZNF35, ZNF415, ZNF692, ZNF701, ZNF816, ZNF84
